Organism: Homo sapiens
Source: Harmonizome dataset CM4AI KOLF21J CRISPRi Gene Perturbation Atlas
Set type: gene perturbation
Association: gene-gene perturbation associations by differential expression of gene A following perturbation of gene B
Measurement: gene expression by RNA-seq

Increased expression (194):
GRXCR1 CTRC KNG1 HEATR9 CELF6 PPBP CX3CL1 MGAM2 DCAF4L1 CHRNG SLC6A7 PARP3 FAM3D FER1L6 CFHR3 GJA9 COX4I2 FOLR1 CD6 LRRD1 CELA3A PGBDF ECEL1 OC90 SHE
ATOH1 PRDM16 TPPP OIT3 LOC105378220 ABCA6 TMEM217 SPATA31A6 C11orf87 RIMBP2 GSTM5 WT1 PAX6 LYVE1 OLIG3 MYOM2 SERF1A GPAT2 DRC5 MYOCOS GBP6 C3AR1 AANAT SPRR2F C16orf90
FMO1 TBC1D3C PLAAT4 CALHM5 CFAP157 TEKTL1 KIF1C-AS1 SPMIP3 CIMAP1D H4C12 TMEM225B DNAAF6 ERFE SLC2A5 PROX2 MYL10 SH3TC1 NHLRC4 CATSPERD PSAPL1 FAM43B PTPRQ PCDHA3 PCDHA2 PRR4
C7orf57 IL1RN TSPAN1 TBX10 PARVG UBE2QL1 MS4A3 CNGA3 DYNAP TIMD4 CD300LD OR52N1 TBC1D10C FAM177B NPFFR1 TREH CDH19 COX6A2 MUC17 IL19 CAMK2A CHST5 ZP2 HP MBOAT4
GP1BB GFI1B AKR1B15 EDN2 FATE1 KLK11 ZNF843 SLC25A34 MYADML2 SLN KCNA2 LAMB4 MEPE CNGB1 DRC7 HMGB4 PFN4 PTPN22 KCNV1 AICDA CD200R1 NR5A1 CTSS F13B CA5A
CPO ARSH NAT16 ASAH2 SLX1B PIK3R6 SLC28A1 TMPRSS13 FGF7 SLCO1C1 TGM1 TGM3 KCTD4 CEACAM21 PRSS21 ERAP2 CLCF1 APOL4 FZD1 SLC7A4 POU3F2 SMYD1 PAG1 NPAS4 GABRD
CFAP91 IGF2BP3 EPHX2 MED8 FAM227A DNAJC1 SLC30A5 BRIX1 CNR2 SLC22A4 HLA-E SCUBE2 JSRP1 PIM2 COMTD1 DGCR2 TLE6 ENTPD3 ACKR4 GM2A RTL6 NCSTN PATL2 SLC4A9 OR2AG2
RIBC1 H3C12 HCFC1 NFILZ AQP7 HCFC1R1 PREX2 YBEY WDR77 WNT5B ATXN7L1 SLC38A2 CCDC157 EIF4EBP1 SHPRH RELL1 EEIG2 HJURP SUGP1

Decreased expression (90):
- RGPD1 (RANBP2 like and GRIP domain containing 1)
- RHCE (Rh blood group CcEe antigens)
- PELI2 (pellino E3 ubiquitin protein ligase family member 2)
- GCSAM (germinal center associated signaling and motility)
- PTGER2 (prostaglandin E receptor 2)
- MYOT (myotilin)
- PTGDS (prostaglandin D2 synthase)
- CBFA2T3 (CBFA2/RUNX1 partner transcriptional co-repressor 3)
- LRRC38 (leucine rich repeat containing 38)
- RGPD5 (RANBP2 like and GRIP domain containing 5)
- FAM43A (family with sequence similarity 43 member A)
- CES3 (carboxylesterase 3)
- LPA (lipoprotein(a))
- ZNF517 (zinc finger protein 517)
- MFAP5 (microfibril associated protein 5)
- MMP28 (matrix metallopeptidase 28)
- C8orf74 (chromosome 8 open reading frame 74)
- PRSS36 (serine protease 36)
- ADPRHL1 (ADP-ribosylhydrolase like 1)
- DNAAF8 (dynein axonemal assembly factor 8)
- RIPPLY2 (ripply transcriptional repressor 2)
- SPEF2 (sperm flagellar and cilia associated 2)
- COQ8A (coenzyme Q8A)
- CCDC175 (coiled-coil domain containing 175)
- KLK6 (kallikrein related peptidase 6)
- ZNF750 (zinc finger protein 750)
- OCM (oncomodulin)
- P2RX2 (purinergic receptor P2X 2)
- KISS1 (KiSS-1 metastasis suppressor)
- RAG1 (recombination activating 1)
- FBXW10B (F-box and WD repeat domain containing 10B)
- CAV2 (caveolin 2)
- IFT81 (intraflagellar transport 81)
- FOXO1 (forkhead box O1)
- PEX14 (peroxisomal biogenesis factor 14)
- SRP9 (signal recognition particle 9)
- PDE7A (phosphodiesterase 7A)
- CD47 (CD47 molecule)
- MARCHF11 (membrane associated ring-CH-type finger 11)
- RPUSD3 (RNA pseudouridine synthase D3)
- SC5D (sterol-C5-desaturase)
- SLC9A7 (solute carrier family 9 member A7)
- SH3KBP1 (SH3 domain containing kinase binding protein 1)
- RPL31 (ribosomal protein L31)
- GLRB (glycine receptor beta)
- RASA4B (RAS p21 protein activator 4B)
- SERPIND1 (serpin family D member 1)
- IL6ST-DT (IL6ST divergent transcript)
- RAC1 (Rac family small GTPase 1)
- CAPN10 (calpain 10)
- BZW1 (basic leucine zipper and W2 domains 1)
- PLSCR3 (phospholipid scramblase 3)
- CRTAC1 (cartilage acidic protein 1)
- MMRN2 (multimerin 2)
- PLD6 (phospholipase D family member 6)
- TDRD12 (tudor domain containing 12)
- STX11 (syntaxin 11)
- DISP2 (dispatched RND transporter family member 2)
- GPR171 (G protein-coupled receptor 171)
- C1orf35 (chromosome 1 open reading frame 35)
- TADA1 (transcriptional adaptor 1)
- CACNG5 (calcium voltage-gated channel auxiliary subunit gamma 5)
- CPEB3 (cytoplasmic polyadenylation element binding protein 3)
- SLC18A2 (solute carrier family 18 member A2)
- ATG7 (autophagy related 7)
- KLRG1 (killer cell lectin like receptor G1)
- IQCB1 (IQ motif containing B1)
- ANXA9 (annexin A9)
- RSPH14 (radial spoke head 14 homolog)
- RBP5 (retinol binding protein 5)
- NCF2 (neutrophil cytosolic factor 2)
- EHHADH (enoyl-CoA hydratase and 3-hydroxyacyl CoA dehydrogenase)
- MAP2 (microtubule associated protein 2)
- AGTPBP1 (ATP/GTP binding carboxypeptidase 1)
- PIANP (PILR alpha associated neural protein)
- RBPJL (recombination signal binding protein for immunoglobulin kappa J region like)
- DDX42 (DEAD-box helicase 42)
- TMEM250 (transmembrane protein 250)
- DENND4B (DENN domain containing 4B)
- CASTOR2 (cytosolic arginine sensor for mTORC1 subunit 2)
- DCAKD (dephospho-CoA kinase domain containing)
- RALGAPA1 (Ral GTPase activating protein catalytic subunit alpha 1)
- GSTM4 (glutathione S-transferase mu 4)
- ZKSCAN3 (zinc finger with KRAB and SCAN domains 3)
- SMG1 (SMG1 nonsense mediated mRNA decay associated PI3K related kinase)
- VPS4A (vacuolar protein sorting 4 homolog A)
- SLC6A11 (solute carrier family 6 member 11)
- LTBR (lymphotoxin beta receptor)
- TRMT11 (tRNA methyltransferase 11)
- KIF5B (kinesin family member 5B)

Gene set: IER2
immediate early response 2.  (NCBI Entrez Gene Database, 9592)
